# amphotericin B

Organism: Homo sapiens
Source: DSigDB
Evidence: expression signature from Connectivity Map microarrays

Up in HL60 cells (18):
CCL4, RELB, BIRC3, FTH1, AMPD3, NFKBIA, SOD2, IL1B, TNFAIP6, KYNU, TNFAIP3, ICAM1, SLC2A6, SPP1, LOC100129518, MARCKS, CHST2, MMP9

Up in MCF7 cells (1):
- HMGCS1 (3-hydroxy-3-methylglutaryl-CoA synthase 1)

Up in PC3 cells (4):
CXCL1 CXCL2 CXCL6 HMOX1
